# OLFML3

Organism: Homo sapiens
Source: CM4AI KOLF21J CRISPRi Gene Perturbation Atlas, Harmonizome

Up-regulated genes (201):
ACY3, ADGB, ADGRG1, ANKRD22, ANKRD30B, ANXA13, APOL3, AQP1, AQP7, ARSA, ASB10, ASB5, ASTL, ATP4B, BANF2, BDKRB2, BHMT2, BTK, C10orf67, C1orf232, C7orf33, CARM1, CCDC166, CCDC190, CCL5,
CD79A, CDCP2, CDH22, CEACAM8, CEP290, CHRDL2, CLDN22, CLEC5A, CMPK2, CNTF, CNTN6, CPA6, CPLX3, CPO, CR2, CREB3L4, CTTNBP2NL, CXorf58, CXorf65, CYP2W1, CYP4F12, DBH, DLGAP5, DLL4, DMRTA1,
DMRTB1, DOT1L, DTD1, EIF5AL1, ELAC2, EPCIP, ERMN, ERRFI1, EXTL1, EZH1, FAM228A, FAM240C, FAM9C, FGFBP1, GALNT13, GATA3, GATA6, GIPC3, GNAT3, GNRH2, GOLGA8G, GPD1, GPR4, GPR61, GPR62,
GSC2, GSTT2, GUCA1A, H4C14, HBA1, HBB, HHATL, HMOX1, HTRA4, IGF2, IL12A, INPP5B, INSRR, IRX5, KCNT1, KIZ, KLF4, LAMP3, LAYN, LILRA6, LIPA, LMOD3, LOC114841035, LRRC32, MAG,
MAGEA2B, MAP1LC3C, MAP4K2, MAP7, MPL, MRC1, MRPL34, MSANTD5, MSLN, MTF2, MYOM2, MYOM3, MYPN, NAA11, NEUROD4, NGB, NHS, NKX6-1, NUPR1, NUTM2F, OR11A1, OR2T12, OR2Z1, OR51I2, OR56A4,
OR9K2, PCDHA2, PCDHGB5, PDE7B, PGAM5, PHLDB1, PHOSPHO1, PIGZ, PIWIL3, PODN, POFUT1, POSTN, PRB4, PRG2, PROK1, PRRT1B, PRRT4, PSG3, PTGER1, PTGFR, PTP4A1, R3HDML, RAB11FIP2, RAB12, RAB40AL,
RALY, RNASE11, S100A7, SAMD7, SDSL, SERPINB3, SLC11A2, SLC28A3, SLC31A2, SLC34A1, SNTN, SP9, SPATA25, SPATA31G1, SPEM1, SPINK9, SRCAP, SSTR1, SSX3, ST18, STAB2, STAC3, STMN4, SUPT20H, SYT9,
TBL1XR1, TCP11, TEX13C, TH, TM4SF1, TMED6, TMEM106A, TMPRSS12, TNFRSF14, TONSL, TPSB2, TRMT112, TSHZ3, TSPAN31, TSPAN8, TTC9, TTPAL, UCN, ULBP3, VCX3A, VSIG10L2, XTBD1, ZACN, ZC2HC1B, ZNF736,
ZSWIM2
